Organism: Homo sapiens
Source: Enrichr library LINCS L1000 CRISPR KO Consensus Sigs
Set type: genes differentially expressed after knockdown, knockout, mutation or overexpression of the named gene
Resource: https://maayanlab.cloud/sigcom-lincs/#/Download

Up-regulated or higher (245):
TRMT5, ZSCAN16, CDC42EP4, LTA4H, AURKA, ELOVL6, PNKP, PSAT1, EFNB2, ACTL6A, DACH1, ALDH3A1, ATXN7L3B, BIRC5, ECI2, RPS4Y1, PUF60, NKX3-1, HAUS4, CETN2, ODC1, ARHGEF12, CDC25C, HP, PRUNE1,
PLBD1, CD2, COL1A2, NDP, TUBA1A, NBL1, CYP1B1, HMGN2, LUM, NQO1, DBF4, PCK2, IQGAP2, HNRNPH2, DPYD, PPP3CB, OIP5, LDLRAD4, MAP2K6, NSDHL, PDLIM3, APOC1, TRAPPC3, REG3A, CNOT8,
RACGAP1, ID4, DCK, PRKD1, SSBP2, PIR, DUT, SQLE, CFB, BNIP3, NSMCE4A, ATP6V0E2, PTGES3, APPL1, PCP4, SRGN, RNASEH2A, SLC4A4, NDUFA9, MSMO1, SDHAF3, LMO4, MICU2, THYN1, SLC37A4,
SETMAR, PHGDH, SCML1, CADPS2, GSTA4, DCXR, CAPG, RAD51AP1, TMEM38B, ALDH2, DLGAP5, NPY, FOXM1, HMGCR, SRSF3, TPSB2, HMGB1, CD320, CRLF1, SELENBP1, NUDT6, PAK1, TBC1D31, ZBTB18, RERE,
ANPEP, STEAP1, NR2F1, HLA-DPB1, FCER1A, LRBA, INSIG1, PRKCB, HEBP1, MDK, PLGRKT, CYP2E1, PCCA, CD69, CDH2, SUOX, POLE2, MFF, NPC2, CXCR4, PENK, SLC27A5, RPS6KC1, OLFM4, EPHX1,
TM7SF2, DHCR24, TMOD1, SIRT3, PRUNE2, LACTB2, ALOX5, PTP4A2, ZDHHC6, CCNB2, RNF130, PSPH, NEK2, FADS2, HADH, KIF20A, HMGN5, APOBEC3G, CPVL, TPSAB1, SMCO4, IFITM2, EIF4E, RBP1, NMU,
NUDT1, ARL3, NME5, ARPP19, LBR, PHYH, PRIM1, ABHD10, PSRC1, RNF41, EIF1AY, MPP1, WFDC2, CHI3L1, CSGALNACT1, CHEK2, PGD, MAP3K5, CKB, SORBS1, SCNN1A, CRIP2, SERPINA1, RUBCNL, FADS1,
ALG6, GCA, F8, SORD, HMGB2, DSCC1, SYBU, GSAP, RAB13, TMSB15A, TMEM106C, ENO2, IMPA2, CCNA2, EFHC2, LTBP3, C1R, AR, LSM2, IDH2, GPD1L, PSIP1, GPX1, CDC45, LCN2,
TMEM106B, ABCC4, KIF15, LRIG1, ACSL5, MLF1, ASNS, ZDHHC4, MNDA, SPON1, MYO5C, GANAB, IFITM3, UBL3, SPC25, IGFBP2, NSL1, FAM171A1, ESD, LGR5, HAS2, AMD1, PLEKHB1, LEPR, CYFIP1,
TMEM231, PDLIM4, GATM, PPA2, CD9, FLOT1, LTF, GRIA2, CFI, NIPSNAP2, WNT5A, EIF2AK1, FBXO3, RPA3, RGS1, PKIA, TMEM187, TECR, KIF4A, ANG

Down-regulated or lower (242):
ABCG2, ACKR3, ACTG2, ADAM10, ADCY9, ADM, AIM2, AMIGO2, AMOTL2, APOD, AREG, ARMCX3, ATP8B1, BCAR3, BFAR, BIRC3, BTG1, CA2, CA6, CARD10, CASP10, CAV1, CAV2, CCN1, CCN2,
CCR7, CD55, CDKN1A, CEACAM6, CES3, CFD, CGA, CHGB, COG7, COL15A1, COL4A1, CRK, CRYAB, CX3CR1, CYP27B1, DDX21, DHRS2, DKK1, DOCK9, DSG3, DUSP4, DUSP5, DUSP7, EBNA1BP2, ECM1,
EDN1, EDN3, EFHD1, EGR1, EIF2S3, EIF5, ELF4, ELOB, F2RL1, FABP4, FBXW12, FEZ1, FHL2, FILIP1L, FN1, FNDC3B, FSTL3, GADD45A, GCH1, GEM, GM2A, GOLGA8H, GPRC5A, HMOX1, HOPX,
HSD17B2, HSP90AA1, HSPA1A, HSPA2, HSPA6, HSPB8, HTRA1, IER5, IFI27, IFI44L, IFI6, IFIT1, IFIT2, IFIT3, IGF1R, IGF2BP3, IL18, INA, INAVA, IRF7, IRS1, ISG15, ISG20, ITIH5, KLF4,
KLF6, KRT14, KRT17, KRT23, L1CAM, LITAF, LPIN1, LYPD3, MAGEA3, MAGEA6, MAP7, MARCKS, MCL1, MFAP5, MGLL, MINK1, MITF, MRPL18, MS4A1, MT1X, MT2A, MTUS1, MVP, MX1, MX2,
MYC, MYH10, MYO1B, NBPF10, NCOA3, NFE2L1, NFKBIA, NLRP2, NOLC1, NOTCH2NLA, NPIPB3, NRCAM, NT5E, OAS1, OAS3, OLFML2A, OPHN1, PAPSS2, PARP12, PDGFD, PELI1, PERP, PHLDA1, PIEZO2, PIP,
PIP4K2C, PLEKHM1, PLK2, PLXNA1, PMAIP1, POLG2, PPA1, PRSS23, PTHLH, QPRT, RAB11FIP1, RAB9A, RASGRP3, RASSF2, RBM34, RBMS1, RELB, RFTN1, RGS13, RGS16, RGS5, RHOF, RND3, RPS27L, RRAD,
RRAGC, RRAS2, RSAD2, RSL1D1, S100A7, S100A8, S100A9, S100P, SAMD4A, SASH1, SCD5, SCGB1D2, SCGB2A1, SCGB2A2, SEC62, SERPINB2, SFRP1, SGK1, SLC20A1, SLC2A1, SLC30A1, SLC31A2, SNAI2, SNAPC1, SNX11,
SP100, SP110, SPAG9, SPINK2, SPTBN1, STAR, STX3, SWAP70, SYNGR3, SYT1, TAP1, TASOR2, TENT5A, TFAP2C, TFF1, TFF3, TFPI2, TGFBR2, TGFBR3, THBS1, THBS2, TNFRSF10B, TOR4A, TP63, TPBG,
TRIM14, TRIM22, TRIM29, TSC22D2, TUFT1, VAMP8, VNN1, WSB1, ZC3HAV1, ZMAT3, ZNF160, ZNF512B, ZNF611, ZNF652, ZNF721, ZNF91, ZYX

Set: SERPING1
